Organism: Homo sapiens
Source: Harmonizome dataset Carcinogenome Chemical Perturbation Carcinogenicity Signatures
Set type: small molecule perturbation
Association: gene-small molecule perturbation associations by differential expression of gene following small molecule perturbation
Measurement: gene expression by L1000 assay

Increased expression (8):
- DYRK3 (dual specificity tyrosine phosphorylation regulated kinase 3)
- GRB10 (growth factor receptor bound protein 10)
- COMP (cartilage oligomeric matrix protein)
- ACAA1 (acetyl-CoA acyltransferase 1)
- AGR2 (anterior gradient 2, protein disulphide isomerase family member)
- ADCY7 (adenylate cyclase 7)
- HOXA5 (homeobox A5)
- IDE (insulin degrading enzyme)

Decreased expression (30):
- DYNLT3 (dynein light chain Tctex-type 3)
- ZDHHC6 (zDHHC palmitoyltransferase 6)
- HMG20B (high mobility group 20B)
- HAT1 (histone acetyltransferase 1)
- SLC5A6 (solute carrier family 5 member 6)
- TNIP1 (TNFAIP3 interacting protein 1)
- PSMB8 (proteasome 20S subunit beta 8)
- ATF5 (activating transcription factor 5)
- MAPKAPK3 (MAPK activated protein kinase 3)
- VDAC1 (voltage dependent anion channel 1)
- PRR15L (proline rich 15 like)
- WNT5A (Wnt family member 5A)
- TKT (transketolase)
- QTMAN (queuosine-tRNA mannosyltransferase)
- PCBP1 (poly(rC) binding protein 1)
- S100A14 (S100 calcium binding protein A14)
- KLRC3 (killer cell lectin like receptor C3)
- ZFP37 (ZFP37 zinc finger protein)
- IFRD2 (interferon related developmental regulator 2)
- MMUT (methylmalonyl-CoA mutase)
- BPHL (biphenyl hydrolase like)
- CIRSR (corepressor of RBPJ and splicing regulator)
- ABCA6 (ATP binding cassette subfamily A member 6)
- HSPA1A (heat shock protein family A (Hsp70) member 1A)
- TNFSF15 (TNF superfamily member 15)
- CSN1S1 (casein alpha s1)
- ALDOC (aldolase, fructose-bisphosphate C)
- NCAM2 (neural cell adhesion molecule 2)
- NELFE (negative elongation factor complex member E)
- EIF2S3 (eukaryotic translation initiation factor 2 subunit gamma)

Gene list: CRCGN015_MCF10A.WT.HP_24H:F03
diethylstilbestrol 11.16 um perturbation at 24 h in MCF10A.WT.HP (Carcinogenome)
